Larotrectinib_COLO 205
Homo sapiens, Harmonizome dataset Tahoe Therapeutics Tahoe 100M Perturbation Atlas

Larotrectinib perturbation in COLO 205 cell line (Tahoe Therapeutics)

Set type: drug perturbation
Association: gene-drug perturbation associations by differential expression of gene following drug perturbation
Measurement: gene expression by RNA-seq

Increased expression (100):
LRCH1, SYNE2, LCN2, CHST11, DNAJC15, SPTBN1, RUNX1, SMAD3, VMP1, ATP11A, CEMIP, MEIS2, TRERF1, RALGAPA2, FAT1, MYO1E, B4GALT5, RAD51B, IL20RA, BMP4, SEMA4B, TRIM2, TCF7L2, MACC1, PHLDA1,
P4HB, SIPA1L2, PROX1, YAP1, EGLN3, CREB3L2, DIP2B, VEGFA, ARHGAP26, HIVEP2, OCLN, SNTB1, EFNB2, SEPTIN9, ERO1A, EHF, RNF43, EREG, ARHGEF12, IFNGR1, ACSL5, ENO1, LGALS3BP, HUWE1, MAP3K1,
NCOR2, KYNU, TPM3, DPP4, TNFRSF21, OAS3, TXNRD1, ASPH, TMC5, ATP10B, AOPEP, FOXP1, ANXA1, GCLC, RBM26, CD68, MAN1A1, ETV6, ZEB1, PDZD8, MGAT5, KTN1, MAP3K5, MAP2K6, TNS4,
PER2, DST, ARHGAP42, AFF1, ZNRF3, SLK, DOCK5, JADE2, FRK, PLCB1, WWOX, CCNL1, ITPR2, ITGA2, SLC2A1, IGF2BP3, BBS9, TOX3, UTRN, LMO7, CDKN2A, HNRNPA1, TMEM51, HMGN2, RGS6

Decreased expression (100):
TPT1, PTMA, SQSTM1, LYZ, B2M, HSPA5, PARP14, GAPDH, PERP, RNF213, ACTG1, ANXA2, C6orf132, GFPT1, EIF1, N4BP2L2, FTL, AHI1, UBC, RIGI, STAT1, HLA-B, MUC20, PATJ, DSCAM,
LOC102724023, PHF3, XAF1, RRBP1, NCOA7, HSP90B1, RAB7A, SLC38A1, S100A6, TM4SF1, ATP1B1, NPSR1, ANKRD10, SEC31A, NT5C3A, RPL34, SP100, SCD, EZR, TSC22D1, SSH2, IRS2, TFRC, PLA2G2A, EPSTI1,
UBE2B, PABPC1, WSB1, SDCBP2, HLA-E, EPCAM, RPL35A, RALY, DNAJC3, STAT3, FNIP1, STAU1, ZKSCAN1, AHNAK, RPL31, IFI6, ARIH1, RAB1A, SPATA13, HLA-C, BTBD9, MARCHF6, IER3, CANX, ACAP2,
RABGEF1, NIPBL, GOLGB1, POLR2A, IFIT2, RPL37A, HLA-A, RPS24, ANKHD1, NFAT5, TTC3, HDLBP, PLSCR1, VCL, ARFGEF2, TMEM87A, PGK1, SPDYA, VDAC1, PTPRF, H3-3B, USP53, RBM39, EXT1, GCC2
